Organism: Homo sapiens
Source: Enrichr library LINCS L1000 Chem Pert
Set type: genes differentially expressed after treatment with a drug or compound
Resource: https://clue.io/

Up-regulated or higher (59):
RIMS2 ADH5 SNCA PLXDC1 GDI2 PLCE1 CCNA2 SLC38A7 CNTFR CDHR1 SLC30A10 PLSCR4 SRGN ADCY2 SRPK3 UNC93B1 SPPL2B CEP76 MNAT1 SMC1A PLXNB1 KAZN AGRN CCDC144A THAP11
ZSCAN12 PLSCR2 CDH3 SERPINB3 CCL25 CHD5 ASRGL1 EPOR PODXL SRC PLS1 ASMT RFX1 NR0B2 PTK2B SQLE GRM4 RBM15B SLC38A6 POP5 NR0B1 FBXO9 PRAF2 ABCA1 GPD2
DPT PTPN13 SLC29A1 PLVAP DCAF10 C5 HTR3A TRMO CACNA1D

Down-regulated or lower (17):
- ASMTL (acetylserotonin O-methyltransferase like)
- ALG6 (ALG6 alpha-1,3-glucosyltransferase)
- ARID5B (AT-rich interaction domain 5B)
- NOX4 (NADPH oxidase 4)
- RGS2 (regulator of G protein signaling 2)
- KIAA0509
- CALU (calumenin)
- LPGAT1 (lysophosphatidylglycerol acyltransferase 1)
- ZNF83 (zinc finger protein 83)
- ZNF821 (zinc finger protein 821)
- GMCL1 (germ cell-less 1, spermatogenesis associated)
- CORO1A (coronin 1A)
- CSN1S1 (casein alpha s1)
- BCL7A (BAF chromatin remodeling complex subunit BCL7A)
- ATP7A (ATPase copper transporting alpha)
- PCLAF (PCNA clamp associated factor)
- APBA1 (amyloid beta precursor protein binding family A member 1)

Set: CPC006 HA1E 6H-BRD-K59962020-10.0
